TFRC
Homo sapiens, Harmonizome dataset CM4AI KOLF21J CRISPRi Gene Perturbation Atlas

transferrin receptor.  (NCBI Entrez Gene Database, 7037)

Set type: gene perturbation
Association: gene-gene perturbation associations by differential expression of gene A following perturbation of gene B
Measurement: gene expression by RNA-seq

Increased expression (202):
GNG8, GH2, DNAI7, NECTIN4, PTGER4, CD300LF, RHCG, POPDC2, NFAM1, PCDHB10, P2RY2, BSX, ARHGAP20, NOX3, RAD9B, SERPINB8, KIAA1755, CFAP61, STMN4, SPTBN5, NDRG1, HORMAD1, IGFL4, GLYAT, PRSS41,
DCAF4L1, IL36G, VCX3A, ARID3C, RAET1E, ELAVL4, CFHR4, HNF4A, PNMA5, MYL7, NPIPA3, LGI1, C8orf74, DPPA3, MMP20, F2, CELA1, TNFSF15, SLC5A11, NEU4, MSC, LILRB3, MTTP, FOXR1, LRRC56,
SKOR2, ITIH6, FCER2, ULBP1, TMEM40, SLC2A7, SLC2A2, PDC, DEFB131B, ROPN1L, GOLGA6L7, PHF24, RTL5, SPATA46, CHCT1, H2BW1, GSTT4, MUCL3, NOTCH2NLB, TEKTL1, CATSPERH, DOK7, TSPAN1, PRDM7, SCRT2,
DMBX1, IL6, SLC45A2, GLP2R, MYOC, ARMS2, EXOC3L1, PABPC4, SASH3, ALG10B, C7, ADIG, PNPLA1, GDF6, PRG4, LTB, COXFA4L3, MEPE, DQX1, EFCAB3, LRTM2, SOWAHA, BRDT, DNAJB13, GFI1B,
STAB1, PHOSPHO1, ZMYND10, C9orf50, C9orf57, CMPK2, DEFB134, AQP7, GLT6D1, AQP6, CPSF4L, SCML4, CDH22, CISH, TH, SPEF1, KCNV1, KLK3, SHARPIN, HRCT1, CHI3L2, MB, MUC13, COX7B2, SPRR2F,
FOXE3, C22orf42, ADAM7, OR11G2, MSLN, BIN2, FGF9, PTPN20, NLRP6, IFNK, LPA, BPIFC, TGM5, DUOXA1, GHRH, PRR29, SPAG6, AQP1, GALNT15, PPY, ZPLD1, CAMTA2, DLG3, GPC2, VIPR1,
HARS1, DHX33, SLC9B2, PLD2, GPRASP2, MICALL1, IL15, LRRK1, TRHR, IDNK, LRRC55, PTPN7, PCBD2, PTRH1, PARG, CDIN1, CCDC138, SAPCD1, MROH6, NELL1, SLC22A8, ZNF506, PLOD3, SEMA4B, TRPV3,
FLCN, MGAT2, SATL1, CLTB, PDCD2, NR3C1, BIN1, SDC2, HECTD4, OLFM3, AKAP17A, WRNIP1, MED22, NSDHL, MARVELD2, WBP1L, ZNF629, NCKAP5L, TPD52, ATE1, CGAS, RRP12, COBL, CRACDL, TEX10,
CCDC184, ADD2

Decreased expression (114):
- C7orf78 (chromosome 7 open reading frame 78)
- ESR1 (estrogen receptor 1)
- PELI3 (pellino E3 ubiquitin protein ligase family member 3)
- CNGA4 (cyclic nucleotide gated channel subunit alpha 4)
- CNDP1 (carnosine dipeptidase 1)
- BRINP3 (BMP/retinoic acid inducible neural specific 3)
- SLCO4C1 (solute carrier organic anion transporter family member 4C1)
- H4C13 (H4 clustered histone 13)
- FAM78A (family with sequence similarity 78 member A)
- PSRC1 (proline and serine rich coiled-coil 1)
- PSCA (prostate stem cell antigen)
- KYNU (kynureninase)
- FRG2C (FSHD region gene 2 family member C)
- CSAG3 (CSAG family member 3)
- MAGEB17 (MAGE family member B17)
- FZD1 (frizzled class receptor 1)
- LDHC (lactate dehydrogenase C)
- ADIRF (adipogenesis regulatory factor)
- ASIC4 (acid sensing ion channel subunit family member 4)
- NDP (norrin cystine knot growth factor NDP)
- MMP3 (matrix metallopeptidase 3)
- ST8SIA4 (ST8 alpha-N-acetyl-neuraminide alpha-2,8-sialyltransferase 4)
- KCNH4 (potassium voltage-gated channel subfamily H member 4)
- PTGER2 (prostaglandin E receptor 2)
- DUSP8 (dual specificity phosphatase 8)
- PTH2 (parathyroid hormone 2)
- HAS1 (hyaluronan synthase 1)
- ORM2 (orosomucoid 2)
- STYXL2 (serine/threonine/tyrosine interacting like 2)
- NOTCH4 (notch receptor 4)
- SCARA5 (scavenger receptor class A member 5)
- CCDC177 (coiled-coil domain containing 177)
- IQCN (IQ motif containing N)
- OLIG1 (oligodendrocyte transcription factor 1)
- DMRT1 (doublesex and mab-3 related transcription factor 1)
- PTGER3 (prostaglandin E receptor 3)
- GABRR2 (gamma-aminobutyric acid type A receptor subunit rho2)
- TRIM74 (tripartite motif containing 74)
- CCER2 (coiled-coil glutamate rich protein 2)
- IL1A (interleukin 1 alpha)
- HHEX (hematopoietically expressed homeobox)
- LGR6 (leucine rich repeat containing G protein-coupled receptor 6)
- EPHA10 (EPH receptor A10)
- RANBP3L (RAN binding protein 3 like)
- KCTD11 (potassium channel tetramerization domain containing 11)
- SPARCL1 (SPARC like 1)
- YBX1 (Y-box binding protein 1)
- ZNF135 (zinc finger protein 135)
- SRRM5 (serine/arginine repetitive matrix 5)
- HSD17B2 (hydroxysteroid 17-beta dehydrogenase 2)
- RPS6KB1 (ribosomal protein S6 kinase B1)
- MCF2 (MCF.2 cell line derived transforming sequence)
- BAIAP2L2 (BAR/IMD domain containing adaptor protein 2 like 2)
- SYNGR3 (synaptogyrin 3)
- FAM133B (family with sequence similarity 133 member B)
- BCL6B (BCL6B transcription repressor)
- ACKR4 (atypical chemokine receptor 4)
- HRC (histidine rich calcium binding protein)
- SGSM2 (small G protein signaling modulator 2)
- ZNF165 (zinc finger protein 165)
- LAMTOR1 (late endosomal/lysosomal adaptor, MAPK and MTOR activator 1)
- ZNF709 (zinc finger protein 709)
- KLC3 (kinesin light chain 3)
- PLOD1 (procollagen-lysine,2-oxoglutarate 5-dioxygenase 1)
- PKLR (pyruvate kinase L/R)
- FAM76A (family with sequence similarity 76 member A)
- VPS9D1 (VPS9 domain containing 1)
- RHOBTB1 (Rho related BTB domain containing 1)
- CCDC194 (coiled-coil domain containing 194)
- TIMM21 (translocase of inner mitochondrial membrane 21)
- FKBP5 (FKBP prolyl isomerase 5)
- DBNDD1 (dysbindin domain containing 1)
- RHOU (ras homolog family member U)
- CLDN12 (claudin 12)
- SYT3 (synaptotagmin 3)
- NBPF15 (NBPF member 15)
- NBEAL2 (neurobeachin like 2)
- B3GAT2 (beta-1,3-glucuronyltransferase 2)
- IFIT1 (interferon induced protein with tetratricopeptide repeats 1)
- COQ6 (coenzyme Q6, monooxygenase)
- MLST8 (MTOR associated protein MLST8)
- H4C1 (H4 clustered histone 1)
- AURKB (aurora kinase B)
- BRF2 (BRF2 general transcription factor IIIB subunit)
- IQGAP3 (IQ motif containing GTPase activating protein 3)
- RPL10 (ribosomal protein L10)
- SGO1 (shugoshin 1)
- RGN (regucalcin)
- ATF3 (activating transcription factor 3)
- TPD52L1 (TPD52 like 1)
- SRSF1 (serine and arginine rich splicing factor 1)
- SLC35A4 (solute carrier family 35 member A4)
- LRRC26 (leucine rich repeat containing 26)
- DCLK2 (doublecortin like kinase 2)
- CYP4Z1 (cytochrome P450 family 4 subfamily Z member 1)
- ELF4 (E74 like ETS transcription factor 4)
- SYBU (syntabulin)
- PLEKHD1 (pleckstrin homology and coiled-coil domain containing D1)
- FLNC (filamin C)
- OVOL1 (ovo like transcriptional repressor 1)
- HNRNPA1 (heterogeneous nuclear ribonucleoprotein A1)
- GABRE (gamma-aminobutyric acid type A receptor subunit epsilon)
- CHLSN (cholesin)
- KMT2A (lysine methyltransferase 2A)
- CDC14B (cell division cycle 14B)
- TMEM134 (transmembrane protein 134)
- ALPL (alkaline phosphatase, biomineralization associated)
- NIBAN1 (niban apoptosis regulator 1)
- SLCO3A1 (solute carrier organic anion transporter family member 3A1)
- RNF125 (ring finger protein 125)
- STARD5 (StAR related lipid transfer domain containing 5)
- YY1AP1 (YY1 associated protein 1)
- KIF23 (kinesin family member 23)
- POGLUT2 (protein O-glucosyltransferase 2)
